Gene list: CPC017 SKB 24H-thm-i-94-10.0
Species: Homo sapiens
Database: Enrichr library LINCS L1000 Chem Pert
Set type: genes differentially expressed after treatment with a drug or compound
Resource: https://clue.io/

Up-regulated or higher (86):
- ACAT2 (acetyl-CoA acetyltransferase 2)
- ADCY9 (adenylate cyclase 9)
- AKAP13 (A-kinase anchoring protein 13)
- AKAP9 (A-kinase anchoring protein 9)
- ALG8 (ALG8 alpha-1,3-glucosyltransferase)
- ANGPT2 (angiopoietin 2)
- APMAP (adipocyte plasma membrane associated protein)
- ARL2BP (ARF like GTPase 2 binding protein)
- ATP6V0A2 (ATPase H+ transporting V0 subunit a2)
- BFSP2 (beaded filament structural protein 2)
- BID (BH3 interacting domain death agonist)
- CALCRL (calcitonin receptor like receptor)
- CALU (calumenin)
- CCL18 (C-C motif chemokine ligand 18)
- CD3G (CD3 gamma subunit of T-cell receptor complex)
- CD4 (CD4 molecule)
- CD7 (CD7 molecule)
- CD8B (CD8 subunit beta)
- CDC14B (cell division cycle 14B)
- CDC40 (cell division cycle 40)
- CDC42SE1 (CDC42 small effector 1)
- CDK10 (cyclin dependent kinase 10)
- CERS4 (ceramide synthase 4)
- CLCA2 (chloride channel accessory 2)
- CLCNKB (chloride voltage-gated channel Kb)
- CTNNA1 (catenin alpha 1)
- DAG1 (dystroglycan 1)
- DDX60 (DExD/H-box helicase 60)
- DHRS12 (dehydrogenase/reductase 12)
- DKK3 (dickkopf Wnt signaling pathway inhibitor 3)
- DRD1 (dopamine receptor D1)
- DUSP7 (dual specificity phosphatase 7)
- ECEL1 (endothelin converting enzyme like 1)
- ELK1 (ETS transcription factor ELK1)
- ENPP1 (ectonucleotide pyrophosphatase/phosphodiesterase 1)
- EPS8 (EGFR pathway substrate 8, signaling adaptor)
- FBXO5 (F-box protein 5)
- FZD1 (frizzled class receptor 1)
- GCAT (glycine C-acetyltransferase)
- GHR (growth hormone receptor)
- GNAI3 (G protein subunit alpha i3)
- GRK5 (G protein-coupled receptor kinase 5)
- GYG2 (glycogenin 2)
- HLA-DRA (major histocompatibility complex, class II, DR alpha)
- HOXD3 (homeobox D3)
- IL1R1 (interleukin 1 receptor type 1)
- IL6ST (interleukin 6 cytokine family signal transducer)
- IMPG1 (interphotoreceptor matrix proteoglycan 1)
- IREB2 (iron responsive element binding protein 2)
- ITGA7 (integrin subunit alpha 7)
- ITGB3 (integrin subunit beta 3)
- KAT6B (lysine acetyltransferase 6B)
- KERA (keratocan)
- KHDC4 (KH domain containing 4, pre-mRNA splicing factor)
- KHDRBS3 (KH RNA binding domain containing, signal transduction associated 3)
- KLK8 (kallikrein related peptidase 8)
- LEF1 (lymphoid enhancer binding factor 1)
- LITAF (lipopolysaccharide induced TNF factor)
- MELK (maternal embryonic leucine zipper kinase)
- MIF (macrophage migration inhibitory factor)
- NPBWR2 (neuropeptides B and W receptor 2)
- NPR2 (natriuretic peptide receptor 2)
- NR2F6 (nuclear receptor subfamily 2 group F member 6)
- OCM2 (oncomodulin 2)
- PGM1 (phosphoglucomutase 1)
- PMP22 (peripheral myelin protein 22)
- PMPCA (peptidase, mitochondrial processing subunit alpha)
- PMS2P5 (PMS1 homolog 2, mismatch repair system component pseudogene 5)
- PNLIPRP2 (pancreatic lipase related protein 2 (gene/pseudogene))
- PPP1R3D (protein phosphatase 1 regulatory subunit 3D)
- PRY (PTPN13 like Y-linked)
- PSORS1C2 (psoriasis susceptibility 1 candidate 2)
- QKI (QKI, KH domain containing RNA binding)
- RARB (retinoic acid receptor beta)
- RETREG2 (reticulophagy regulator family member 2)
- RHOV (ras homolog family member V)
- SLC11A2 (solute carrier family 11 member 2)
- ST3GAL6 (ST3 beta-galactoside alpha-2,3-sialyltransferase 6)
- STUM (stum, mechanosensory transduction mediator homolog)
- TAF7L (TATA-box binding protein associated factor 7 like)
- TFCP2 (transcription factor CP2)
- TM4SF1 (transmembrane 4 L six family member 1)
- TMEM230 (transmembrane protein 230)
- UGCG (UDP-glucose ceramide glucosyltransferase)
- VARS1 (valyl-tRNA synthetase 1)
- WEE1 (WEE1 G2 checkpoint kinase)

Down-regulated or lower (74):
- AGER (advanced glycosylation end-product specific receptor)
- AHR (aryl hydrocarbon receptor)
- AK2 (adenylate kinase 2)
- ALG12 (ALG12 alpha-1,6-mannosyltransferase)
- AMIGO2 (adhesion molecule with Ig like domain 2)
- AMMECR1 (AMMECR nuclear protein 1)
- AP3D1 (adaptor related protein complex 3 subunit delta 1)
- ARHGAP25 (Rho GTPase activating protein 25)
- ARHGEF10 (Rho guanine nucleotide exchange factor 10)
- ASAP2 (ArfGAP with SH3 domain, ankyrin repeat and PH domain 2)
- ATMIN (ATM interactor)
- BCR (BCR activator of RhoGEF and GTPase)
- BEX4 (brain expressed X-linked 4)
- BICD2 (BICD cargo adaptor 2)
- BLOC1S1 (biogenesis of lysosomal organelles complex 1 subunit 1)
- BRD4 (bromodomain containing 4)
- BUB1 (BUB1 mitotic checkpoint serine/threonine kinase)
- CACNG5 (calcium voltage-gated channel auxiliary subunit gamma 5)
- CACYBP (calcyclin binding protein)
- CAD (carbamoyl-phosphate synthetase 2, aspartate transcarbamylase, and dihydroorotase)
- CAPRIN1 (cell cycle associated protein 1)
- CASP1 (caspase 1)
- CASP2 (caspase 2)
- CBL (Cbl proto-oncogene)
- CCDC81 (coiled-coil domain containing 81)
- CDC45 (cell division cycle 45)
- CDH10 (cadherin 10)
- CETN1 (centrin 1)
- CHD5 (chromodomain helicase DNA binding protein 5)
- CHL1 (cell adhesion molecule L1 like)
- CSF2RA (colony stimulating factor 2 receptor subunit alpha)
- CYTH1 (cytohesin 1)
- DLC1 (DLC1 Rho GTPase activating protein)
- EHD2 (EH domain containing 2)
- EIF3M (eukaryotic translation initiation factor 3 subunit M)
- EIF4E (eukaryotic translation initiation factor 4E)
- EXO5 (exonuclease 5)
- FAM131B (family with sequence similarity 131 member B)
- FDFT1 (farnesyl-diphosphate farnesyltransferase 1)
- FGA (fibrinogen alpha chain)
- FOXI1 (forkhead box I1)
- FRMPD4 (FERM and PDZ domain containing 4)
- GAPDH (glyceraldehyde-3-phosphate dehydrogenase)
- HEG1 (heart development protein with EGF like domains 1)
- HESX1 (HESX homeobox 1)
- HSD17B11 (hydroxysteroid 17-beta dehydrogenase 11)
- IDUA (alpha-L-iduronidase)
- IKBKB (inhibitor of nuclear factor kappa B kinase subunit beta)
- IKBKE (inhibitor of nuclear factor kappa B kinase subunit epsilon)
- IL1A (interleukin 1 alpha)
- IL22RA1 (interleukin 22 receptor subunit alpha 1)
- ILK (integrin linked kinase)
- JPT2 (Jupiter microtubule associated homolog 2)
- KNL1 (kinetochore scaffold 1)
- MAGOHB (mago homolog B, exon junction complex subunit)
- MAPKAPK5-AS1 (MAPKAPK5 antisense RNA 1)
- MFNG (MFNG O-fucosylpeptide 3-beta-N-acetylglucosaminyltransferase)
- NAV2 (neuron navigator 2)
- NOSIP (nitric oxide synthase interacting protein)
- NPHP4 (nephrocystin 4)
- PLK1 (polo like kinase 1)
- PUM2 (pumilio RNA binding family member 2)
- RAC2 (Rac family small GTPase 2)
- RAD23A (RAD23 nucleotide excision repair protein A)
- RBMS1 (RNA binding motif single stranded interacting protein 1)
- RITA1 (RBPJ interacting and tubulin associated 1)
- SHB (SH2 domain containing adaptor protein B)
- SYNRG (synergin gamma)
- TAX1BP1 (Tax1 binding protein 1)
- TBC1D1 (TBC1 domain family member 1)
- VCL (vinculin)
- ZNF783 (zinc finger protein 783)
- ZNF821 (zinc finger protein 821)
- ZNHIT2 (zinc finger HIT-type containing 2)
